Set: CP21R7_NCI-H23
Species: Homo sapiens
Database: Harmonizome dataset Tahoe Therapeutics Tahoe 100M Perturbation Atlas
Description: CP21R7 perturbation in NCI-H23 cell line (Tahoe Therapeutics)
Set type: drug perturbation
Association: gene-drug perturbation associations by differential expression of gene following drug perturbation
Measurement: gene expression by RNA-seq

Increased expression (100):
- AKAP12 (A-kinase anchoring protein 12)
- ERRFI1 (ERBB receptor feedback inhibitor 1)
- ITPR2 (inositol 1,4,5-trisphosphate receptor type 2)
- YBX3 (Y-box binding protein 3)
- HSP90AB1 (heat shock protein 90 alpha family class B member 1)
- GRAMD1B (GRAM domain containing 1B)
- THSD4 (thrombospondin type 1 domain containing 4)
- HSP90AA1 (heat shock protein 90 alpha family class A member 1)
- STC1 (stanniocalcin 1)
- ACTG1 (actin gamma 1)
- OSMR (oncostatin M receptor)
- PDE4D (phosphodiesterase 4D)
- DOCK5 (dedicator of cytokinesis 5)
- MCL1 (MCL1 apoptosis regulator, BCL2 family member)
- AFF3 (ALF transcription elongation factor 3)
- ELL2 (elongation factor for RNA polymerase II 2)
- SEMA3C (semaphorin 3C)
- ITGB1 (integrin subunit beta 1)
- IMMP2L (inner mitochondrial membrane peptidase subunit 2)
- TPM3 (tropomyosin 3)
- EIF4G3 (eukaryotic translation initiation factor 4 gamma 3)
- VCL (vinculin)
- PITPNC1 (phosphatidylinositol transfer protein cytoplasmic 1)
- FMNL2 (formin like 2)
- HSPA8 (heat shock protein family A (Hsp70) member 8)
- HMGA2 (high mobility group AT-hook 2)
- POTEF (POTE ankyrin domain family member F)
- SCD (stearoyl-CoA desaturase)
- NPM1 (nucleophosmin 1)
- HIVEP2 (HIVEP zinc finger 2)
- MDGA2 (MAM domain containing glycosylphosphatidylinositol anchor 2)
- KCNMA1 (potassium calcium-activated channel subfamily M alpha 1)
- MTHFD1L (methylenetetrahydrofolate dehydrogenase (NADP+ dependent) 1 like)
- PDLIM5 (PDZ and LIM domain 5)
- GBE1 (1,4-alpha-glucan branching enzyme 1)
- ITGA2 (integrin subunit alpha 2)
- KTN1 (kinectin 1)
- MACF1 (microtubule actin crosslinking factor 1)
- ACTN1 (actinin alpha 1)
- ZSWIM6 (zinc finger SWIM-type containing 6)
- RIMS2 (regulating synaptic membrane exocytosis 2)
- PDE10A (phosphodiesterase 10A)
- IGF1R (insulin like growth factor 1 receptor)
- MYH9 (myosin heavy chain 9)
- AGAP1 (ArfGAP with GTPase domain, ankyrin repeat and PH domain 1)
- SLC4A7 (solute carrier family 4 member 7)
- EEF2 (eukaryotic translation elongation factor 2)
- TM4SF1 (transmembrane 4 L six family member 1)
- ERC1 (ELKS/RAB6-interacting/CAST family member 1)
- WWTR1 (WW domain containing transcription regulator 1)
- TPI1 (triosephosphate isomerase 1)
- KRT18 (keratin 18)
- DST (dystonin)
- HNRNPA1 (heterogeneous nuclear ribonucleoprotein A1)
- TANC2 (tetratricopeptide repeat, ankyrin repeat and coiled-coil containing 2)
- PRKDC (protein kinase, DNA-activated, catalytic subunit)
- EXT1 (exostosin glycosyltransferase 1)
- LOC102724023 (glutamine amidotransferase class 1 domain containing 3B)
- HERC4 (HECT and RLD domain containing E3 ubiquitin protein ligase 4)
- EIF2AK2 (eukaryotic translation initiation factor 2 alpha kinase 2)
- EIF4A1 (eukaryotic translation initiation factor 4A1)
- KPNA4 (karyopherin subunit alpha 4)
- DDX5 (DEAD-box helicase 5)
- ASAP1 (ArfGAP with SH3 domain, ankyrin repeat and PH domain 1)
- EEF1A1 (eukaryotic translation elongation factor 1 alpha 1)
- HNRNPU (heterogeneous nuclear ribonucleoprotein U)
- SVIL (supervillin)
- EGFR (epidermal growth factor receptor)
- RPS4X (ribosomal protein S4 X-linked)
- PRH1 (proline rich protein HaeIII subfamily 1)
- NABP1 (nucleic acid binding protein 1)
- TMSB10 (thymosin beta 10)
- AEBP2 (AE binding protein 2)
- FNDC3B (fibronectin type III domain containing 3B)
- PHLDB2 (pleckstrin homology like domain family B member 2)
- RAD51B (RAD51 paralog B)
- ATP11A (ATPase phospholipid transporting 11A)
- FOS (Fos proto-oncogene, AP-1 transcription factor subunit)
- PRKCE (protein kinase C epsilon)
- MAP3K20 (mitogen-activated protein kinase kinase kinase 20)
- DNAJA1 (DnaJ heat shock protein family (Hsp40) member A1)
- ERO1A (endoplasmic reticulum oxidoreductase 1 alpha)
- HOMER1 (homer scaffold protein 1)
- PARP14 (poly(ADP-ribose) polymerase family member 14)
- EXOC4 (exocyst complex component 4)
- ATRX (ATRX chromatin remodeler)
- MCTP1 (multiple C2 and transmembrane domain containing 1)
- BZW1 (basic leucine zipper and W2 domains 1)
- MT2A (metallothionein 2A)
- SYNE2 (spectrin repeat containing nuclear envelope protein 2)
- EGR1 (early growth response 1)
- TFPI (tissue factor pathway inhibitor)
- ATP2B1 (ATPase plasma membrane Ca2+ transporting 1)
- EIF4G2 (eukaryotic translation initiation factor 4 gamma 2)
- IFI6 (interferon alpha inducible protein 6)
- WWOX (WW domain containing oxidoreductase)
- WNT2B (Wnt family member 2B)
- ARPC2 (actin related protein 2/3 complex subunit 2)
- SET (SET nuclear proto-oncogene)
- CSGALNACT1 (chondroitin sulfate N-acetylgalactosaminyltransferase 1)

Decreased expression (100):
PABPC1, HSPA5, TOP2A, PHIP, GOLGA4, WSB1, UBE2H, KMT2E, GGNBP2, CENPE, OGA, MIS18BP1, BBX, SMC4, RPL37A, RPS29, FTL, TFG, CCNL1, ZNF292, RPS25, RBM39, RPLP0, TNPO3, RPL37,
PTEN, CEP95, RTN4, RPS8, CAPZA1, EIF1, CAMKMT, NUFIP2, HSP90B1, SBF2, WDPCP, ATP5F1B, TMEM165, RNF38, HMGA1, XPO1, PFN1, ADAM9, SRBD1, WDR45B, RPL9, RNMT, DLGAP5, RPL35A, NOP58,
TRPC4AP, THOC1, SRSF11, NEK7, TBC1D23, RBPJ, ANKRD28, ARID2, TBK1, ZFR, KDM3A, RUSC2, RB1CC1, MKI67, GORASP2, HM13, ASPM, RPL23, RPL13A, CKAP2, BAZ2A, PTMA, TAF1D, P4HB, BUB1,
VDAC1, PNISR, SINHCAF, ARID4B, RPL8, TSC22D2, ARHGAP12, NUP153, KIF18B, PDIA3, RPS23, ZMYM2, CBFA2T2, MAP1LC3B, G2E3, APTX, CAMTA1, GATAD2B, SPPL3, RNF13, COX6A1, KCMF1, PPDPF, TLK1, PIP5K1A
